# CRCGN015_MCF10A.TP53.M_24H:P13

Organism: Homo sapiens
Source: Harmonizome dataset Carcinogenome Chemical Perturbation Carcinogenicity Signatures
Set type: small molecule perturbation
Association: gene-small molecule perturbation associations by differential expression of gene following small molecule perturbation
Measurement: gene expression by L1000 assay

uracil mustard 101.42 um perturbation at 24 h in MCF10A.TP53.M (Carcinogenome)

Increased expression (950):
PTGS2, TICAM1, TP53BP2, CXCL2, RELB, PSMD2, IL1B, NFKBIA, HMOX1, WIF1, DDX42, IGFBP3, KCNK1, CCNE2, DNAJB2, ATP1B1, CNRIP1, NUCB2, NFKB2, ATF3, TNIP1, CASP7, OXSR1, IL36G, CLDN4,
CHIC2, MX1, SAMD9, MINDY1, SLC35A3, RALA, PMAIP1, RMC1, GDI1, LRP10, CEMIP2, TSPAN6, DUSP14, PPP2R5E, OASL, ST6GALNAC2, NFKBIE, ZFP36, SERPINE1, MYBL2, MTCH1, ABHD4, TUFT1, IL1A, EDN1,
KIF5C, INTS3, RND1, CMTR1, CXCL3, SLC2A6, KEAP1, IL23A, GLRX, ALAS1, CDPF1, HERC5, CDK2, IRF1, RSAD2, STAP2, DERL2, IL22RA1, KDM6B, TMEM132A, HERC6, IRF7, SCRN1, TES, LAGE3,
ADRB2, ICAM1, MCOLN1, RIGI, SOX4, TMEM41B, KCTD9, PANX1, CDK7, ADM, RNF25, SNTA1, FBXO46, TNFAIP3, PSEN1, WBP1L, CPSF7, ARMCX3, TRIM21, PBXIP1, ISG20, OPTN, MICB, TUBB6, NCBP3,
TIMP2, ITPKC, ISG15, ADORA2A, IRF9, TMEM50A, MAP3K8, GADD45A, TBC1D31, MLLT11, CCNE1, EHD1, HLA-G, ERBB3, HLA-F, LRRC42, MFAP2, MYH9, RAP1GAP, UBE2L6, CCL20, CCN2, IL6, SLC25A4, TM9SF2,
SLC37A1, DDX60, SRP14, GRAMD2B, CDC25A, SP100, TNF, HPSE, CHRNB1, ZC3H12A, SPINK1, IER3, FGFR4, STX4, ADAR, GATA2, PI3, MUC13, PLCB3, TCIRG1, HLA-B, MKNK1, NECTIN2, GBP1, IFIT3,
ARHGAP17, CSRNP2, MYL6, RING1, BNIP3L, P2RX4, NBEAL2, GFPT1, KLHL26, H2AC19, GNAS, PPP4R3B, NIBAN1, PXDC1, TMBIM1, NEMP1, TBC1D10C, KIF3B, TBX3, DHX40, WEE1, FHL2, IKBKE, CDK11A, ARHGEF2,
FOXO4, HBEGF, SFMBT1, SWAP70, TM4SF20, GMEB2, ACBD3, DYNC1LI2, GABARAPL1, TIMELESS, GADD45B, RRAGC, F3, RLF, RUBCN, STMN1, NDRG4, AMOTL2, PRSS22, FAM174B, WDR26, LOC114841035, MFAP1, TSPAN15, OAS2,
USP11, SAP30BP, PARP12, RAB8A, CYP2W1, TMEM265, DAPK3, COX7A1, COL8A2, CD55, MAGEA9B, KLK1, ST14, CHMP5, DNAJC3, REG1A, SSR4, RTP4, CXCL8, SERPINB8, OVOL1, CFLAR, CSF2, REEP1, F11R,
QRICH1, MSX2, PDGFD, ACTN4, NINJ1, OSR2, PHKG2, TMEM127, BMP2, IRF6, SGCB, PMP22, OCLN, PTBP2, IFT25, YPEL1, ZBTB17, H1-0, RPS6KA5, VAT1, GNAI1, LRRC49, KRT8, SUCO, SERPINB7,
SLC43A3, BSDC1, RTN3, CTSV, TTLL7, FBRS, TOMM34, SLC8B1, IFI35, POLR1A, ZDHHC13, TM7SF2, ABHD8, USP36, DDAH2, CD2AP, NECAP2, SERPINB2, CLDN7, CREB1, LOC124906748, SPRR2B, TNFSF10, USP6NL, CDIP1,
PAGE1, PGCKA1, TMEM59, NEDD4L, CHMP1B, IFIT2, TRIP4, GCG, CCND3, ZNF212, TRAFD1, CXADR, BCL9, LRRC40, PPL, GBP2, TRIM31, C6orf89, NOSIP, ZNF232, PLAUR, TOR1AIP2, P4HA2, MAP7D1, HCFC2,
TNFAIP8L2-SCNM1, CAVIN1, CRABP2, PLEKHO1, ITPRID2, FLNA, KIF13B, CHD8, UBA6, DPF2, POLD4, ELF4, LIPF, CTSA, LSR, PLA2G15, WDR44, BCOR, COL1A1, PDLIM1, VAMP7, CDSN, GNL1, ITGAV, ARL14,
STBD1, C2CD3, NGRN, RBM22, OAS3, DSN1, ERBB4, CDS2, CANT1, TMEM106C, HIPK1, FANCG, NAGK, ENAH, SMPDL3B, CYB5R2, MEA1, C3AR1, BTN2A1, TGFB1I1, DUSP8, PLEK2, SLC10A3, DZANK1, EYA4,
BLNK, EHD4, DDX27, TAF2, PPME1, GCHFR, TOP1, ZNF761, EFNA1, CEBPE, SDCBP, ULK1, ID2, MTMR11, WNT11, TGFB3, ANGPT2, DDA1, DERL1, FMR1, CAPN1, CYTH1, OLFML2A, DENND3, TRNAU1AP,
SLC27A3, CPEB3, STIM1, KIF2C, TNFSF15, TOPBP1, FAM131A, MX2, MYL9, STX12, KISS1, ITSN2, HSD17B14, ARHGAP29, ZCCHC8, PLK3, PHF21A, PSMB10, USP18, SLC38A3, PLAGL2, PER3, REC8, REL, DENND2A,
PKP1, TKTL1, PLEKHG6, TOX4, INPP5J, COL5A2, EPHA2, CD83, RYBP, SEC61A2, VGLL4, RETREG2, TULP3, IFNGR2, GBA1, POMC, GSDMB, DSC3, PRR14, DCK, CDKN2B, SIPA1, E2F1, UBAP2, CEBPG,
CYTH2, FAM13B, PGRMC1, RGL2, JOSD1, FBXO2, PERP, DENND5A, BIRC3, ANXA9, RNF103, KLF10, ILK, BRCA1, VSIG10, CIB2, TLR3, CX3CL1, NPC1, WNT5B, YY1AP1, PLEKHO2, NFATC2IP, ATP1A2, AP4M1,
ADAP2, TOR1B, BEST1, TJP1, ADAM8, ALDH2, ZNF14, SLC44A4, TCEAL2, ITPKB, VILL, TUT1, ATP6AP1, ABCF1, SLC35E3, LARP6, GATAD2A, PTK7, NACAD, TMEM40, LGALS8, BLTP3B, RIPK1, CCS, HCN2,
MAFF, PRRG4, NUP62, ZMPSTE24, IFIH1, DSG2, CHAF1B, TAF11, ANKLE2, ATP4A, UBR7, ARID5A, TRIM45, SAP130, RFX5, DLX5, WIPI1, SBDS, FN3KRP, IL36RN, PRRC2C, CXCL1, MAPK7, LRCH3, PPP1R15A,
SART3, TXLNA, TMC5, SLC9A1, CLDND1, DEDD, PI4KB, ZNF821, PSMC3IP, IST1, TERF2IP, IFI44, H1-2, IFI27, PLEKHS1, FSTL1, CCDC93, ATP4B, CACNB3, OSER1, AAMP, BCAS1, SERPING1, LMO2, IZUMO4,
TNFRSF1A, COL15A1, ACKR3, CRCT1, TNIP2, BIN3, ACTR3, SEC14L2, LTB, AAMDC, FLNC, TMEM45A, CDKN2AIP, IL13, PLEKHF1, EFNB1, STIMATE, G6PC2, ERCC3, ARMCX1, LGALS4, SGSM2, HYOU1, AP1G1, SPTLC2,
CYP20A1, APLP1, PDXDC1, APH1A, CXCL11, SPHK1, GCH1, PLEKHM2, FOLH1, APOC2, PIGT, PCDHA10, LONP1, NFATC4, ZNF672, CDC73, PAF1, DTL, BTG2, BIRC7, ERBIN, PRKCD, IMPA1, EPPK1, DAPP1,
E4F1, PLPP1, SLC20A2, MACO1, SLC22A17, SDC4, CCPG1, SPAG1, ATP6V1D, NFKBIB, FEN1, RIC8A, BDKRB2, RIPK2, MAP4K2, ARHGAP25, APOL2, RBBP7, UBE2A, OS9, CTRL, ATG101, LAMB3, TSHB, PLXNA3,
EIF2AK3, RIOK3, ANGPTL2, CHP2, SOD2, PARP6, MEIS2, ELL3, SELE, ARPP21, TMEM184B, IDS, FDXR, DHX58, LZTS3, SLC2A5, ANKRD12, RGPD1, RAD54L, CNPPD1, TMPRSS2, PLAAT4, RELA, SLC31A2, IGHMBP2,
PPP2R5B, SAR1B, MYO6, RNF115, HELLS, MINDY3, FOSB, VPS37C, INPP5K, MMP11, NUAK2, HMGXB4, METTL22, HCAR3, SLC52A1, RNF40, UNG, SLC6A16, CASZ1, SPSB1, SMR3B, EPHX3, BLZF1, TAF7L, JUND,
HCCS, LOC100652777, RFTN1, PAOX, GTF3C1, BARD1, REG1B, ARPP19, ZNF415, SENP2, IL19, MAP2K3, BAG6, PEA15, PLAAT3, TMED7, CCP110, CNNM4, CRELD1, PMS2, PELI2, FNDC11, SLC1A2, GALNT6, ZHX2,
LOC127933115, OAS1, HLA-C, YIPF4, KIAA1614, TBC1D9, MUC1, BCORL1, PLAU, MARCKS, MARCKSL1, STIL, NIT1, ALDH1A1, PPP1R16B, FES, MYO1A, DNASE2B, PGF, PANK2, RAB15, ARID4B, SLC6A9, COL9A2, PLSCR4,
CSHL1, HSFX2, CKB, JAM2, RANBP9, MBD1, BRINP3, TRIM36, TNFAIP1, PRR13, ZNF91, TEX14, PPP4C, ZNF750, ZC3HAV1, APOBEC3A_B, GMIP, RNF122, ACKR4, EFHD1, GNA11, ERO1B, HIVEP3, MARCHF2, IFIT1,
RASIP1, PGRMC2, CLUL1, TRIM13, RAB3GAP1, TDRD7, KDM2A, ACADS, MYO1E, WIPI2, CRYBG2, MISP, TMSB15B, ZBTB48, AFF4, ULBP2, CDIPT, KCNMB1, SEPHS2, TGM1, PSG5, KNTC1, TRPV6, SMPD4, BTG3,
ARPIN-AP3S2, PSMD4, CARHSP1, BCL10, PTP4A3, BRD4, NUDT19, ZNHIT6, RNF11, UBXN4, ATAD2, MYH14, ADGRG6, RNMT, ATG2A, SV2C, PCK2, ZNF93, CSF3, TJAP1, OSBPL2, FCGR1A, LAPTM4A, CALCOCO1, ASF1B,
BCL2L11, CXCL6, FSHB, BMP2K, AIM2, DOK4, NDN, CEACAM6, CYB5R3, DBNDD2, APOL3, LIMS1, SLC35F5, EXO5, PPP1R13L, OPLAH, TCF7L1, B3GALT4, NFAT5, PTPN1, UBE2H, ODR4, GABARAP, CDC45, STXBP3,
ACHE, SHARPIN, SERINC3, KRT23, GH2, FAM110B, CDR2L, PLS3, H2AB2, FICD, PSMB9, NKX3-1, G0S2, AICDA, MAPK3, CELA3B, MOBP, RTN4, GRAMD1C, EVPL, CLPS, BCL2L2, SLC9A2, HACD3, UBAP1,
TCF7L2, NAALAD2, PRDM2, KLHL24, PSG3, SH2D4A, H2BC11, DAPK2, DGKA, SLC35E1, DNALI1, CYP11B1, PLD2, MZB1, RBM15, UPP1, RAPGEF4, SPEG, CRNKL1, ZCWPW1, ENPP4, EMP1, FBXO28, TMEM255A, ELAPOR1,
TRANK1, WDR45B, CRLF1, POU2F2, CD2BP2, THEMIS2, PSG6, ARPC2, POLE, ARG2, SEZ6L2, DNAH17, CRX, PRSS8, CES2, VEZT, SECTM1, BORCS8, FCGBP, ETV7, OSBP, TSPYL2, DAAM1, RGCC, IRGQ,
ENO2, PDIA3, PSME2, SLC25A16, HTN3, LDLRAD4, UBE2B, MAP4K1, CSRP2, KLF5, MSX1, RIPOR2, SYNDIG1, ZFTRAF1, PSG9, KRT16, XAF1, MAPRE2, GPR37L1, DCUN1D2, NKX3-2, EYA1, KCNJ14, PLK2, ATOSB,
CLDN9, MKLN1, GH1, SGCA, SNAP23, APLNR, PRDM12, PPIG, RTF1, AKAP13, PSD4, MARCHF3, CD37, PLEKHA5, HYI, RXRG, LGMN, LMTK2, ASB1, FERMT2, OLR1, UGT2B15, C1R, TTLL4, CSRP1,
CCDC106, MTMR14, CMKLR2, PFKFB3, HEY2, ILRUN, JUN, FANCI, RB1CC1, APOL1, N4BP1, HIF1A, VTCN1, ACTL7B, ATP6V0B, MAG, STAT3, SSTR3, PRDM4, WDTC1, CTAG2, PEX13, DACH1, CCNDBP1, NCF2

Decreased expression (1000):
DDIT4, MSRA, TIMM9, TSEN2, ANKRD10, GALE, ASCC3, RUVBL1, PGM1, PSRC1, MSMO1, HSPA8, CD320, C1QBP, KIF14, MRPL12, CYCS, CRTAP, MYC, CCNB2, EBNA1BP2, CDC20, TOP2A, MNAT1, KIF20A,
PSMG1, RXYLT1, AURKA, GCSH, TARBP1, RABEPK, NIPSNAP1, TFB1M, CASK, TRAP1, ANO10, MRPL3, EIF2B3, ACY1, GPHN, NHP2, PYCR1, SCARB1, GALNT11, HEATR3, MRPS33, SUMF2, COPZ1, PPA2, UBE2C,
PPARG, COTL1, RSU1, DNAJC15, NTHL1, TKT, DECR1, ITFG1, MRPL19, NOP16, MKKS, DCTD, FBXL4, BACE2, CIAPIN1, MCTS1, FIS1, ACOD1, TSPAN3, PHKB, BIRC5, PPA1, HSD17B10, OXSM, OXCT1,
LBR, AIMP2, TXNRD3, MRPL58, PLK1, BLMH, B4GAT1, ENTR1, COG2, CENPA, SMYD5, NIT2, PIMREG, BLCAP, UROS, FAH, NLRP4, RRS1, THAP11, FARS2, CADPS2, COQ3, RPIA, ANAPC1, UQCR10,
APRT, HADH, MRPS2, GTF2H5, KIAA0586, IMPDH2, PALS2, NDUFAF4, ETFB, MMS19, PMS1, TMEM109, HSPD1, PUS1, ISOC2, DPH5, CCNA2, FTO, ATP5PO, DNAJC24, CDKN3, HMGN4, HEATR1, SLC25A5, RHOT1,
APOO, TCTN1, SMARCD2, THOC7, ADSL, HMG20B, DET1, UBE3C, OSGEPL1, FXN, RIOX2, PDCD2, RPS5, EPHB2, RPL26L1, MYG1, ATP5PB, FASTKD3, CSTF3, ELOVL6, SLC30A9, MTIF2, GPD1L, DBF4, FKTN,
BZW2, COQ9, PLGRKT, G6PC3, WDR12, HMMR, CEP63, EIPR1, HMGA2, SNRPE, TMED10, SUCLG2, METTL8, TSKU, AIFM1, PCBD1, MPC1, ELP4, CCT4, MLYCD, SRMS, NME1, MAP3K4, ATP5F1D, MRPS16,
NLE1, SESN1, UCHL5, EVL, IARS1, TRAPPC12, RTCB, ABCE1, ALG3, NMD3, TRIM27, TPK1, MRPS7, SCAP, DPH2, LYRM4, LIPT1, NAT9, PGK1, KYAT1, TCEAL4, SRPRB, ADO, RPP40, CCNB1,
CEP83, MECR, CNIH1, DLGAP5, COASY, CDK4, UQCC1, IPO4, KYAT3, TIMM8A, SLC27A5, MYCBP, MRPS15, APEH, SDHAF3, INSIG1, UQCRC2, MPV17, ITGB3BP, CCDC51, PBK, TTC27, SSBP1, CARS2, SKIC8,
REV1, RBKS, HEMK2, AVEN, GATB, NDUFA10, IARS2, NUDT6, GRWD1, RWDD1, METTL1, HSPE1, TSC22D3, KAT2A, SERPINA2, TMEM168, MRPL48, CCT6A, PAM16, TIMM13, CAMKMT, NDUFS4, TCERG1, EEF1E1, S100A4,
RBM3, EIF3D, RAN, MRPS17, NIPSNAP2, SPRY2, RPL39L, SF3B5, MAPK9, NARS2, SNX17, PIGN, PRKAG1, MAP3K5, MDH2, IMPDH1, WDR18, ATP5MC1, CCT7, EXOSC5, TSTD1, CDC25B, RSAD1, RBM6, DFFB,
POP5, PCCB, GALNT12, PSME3IP1, NDUFA7, CSK, RBL2, UXS1, PARVB, ZFAND1, SLC37A4, ALPL, PHB2, RIDA, HPCAL1, DHODH, MLH3, ZNF32, SPDL1, BCCIP, NMRK1, TBC1D5, MEMO1, MRPS35, NUP37,
RMND1, VWA8, HSPA12A, TXNDC9, PAXIP1, MKRN2, THEM6, MRPS18B, TOMM6, SPA17, LIAS, TPCN1, INPP4B, MDFIC, CHRDL1, PARPBP, SMYD2, DDX50, FPGS, MPST, TSPAN4, GLRX3, PDSS1, SPG7, FZD4,
COMMD10, NUP133, HSDL2, GEMIN6, RRP9, CCNG1, NUBPL, NPM1, PEX7, TFB2M, MPHOSPH9, ANAPC15, MAPKAP1, PCTP, TULP4, LSM4, ABCC4, EIF2D, KIF18A, GTF3A, CNDP2, PARG, SOSTDC1, SMYD3, THG1L,
SPIN2B, MRPL4, SPAG7, THYN1, CDCA3, TAC4, ACAA1, NME4, DMAC2, NDUFB6, MRPL11, COX10, HDDC2, APEX1, FASTKD1, TFAP4, IGBP1, APIP, ACOX2, GRSF1, IRX5, PDCL3, SGPP1, SNUPN, RPL14,
SNU13, DEPDC1, NDUFS7, LRPPRC, KRCC1, GIN1, SLC43A1, RNASE6, TRAPPC2L, AIMP1, IGF2BP2, WWOX, STUB1, CABIN1, SF3A1, QTMAN, GET1, MRPS30, LSM5, PRKDC, ARB2A, ITGAE, ATIC, AUH, ZNHIT3,
PRKX, DDX54, RACK1, MED27, HIKESHI, STN1, SH3YL1, AARSD1, FLOT2, COX16, CISD1, HSD17B12, SLC17A1, WASF3, PFAS, TDP1, ITGA4, MTX2, DNM1, TWNK, APPL1, UBE2V2, PRMT3, MTRR, DUS1L,
MRPL17, PDSS2, NUP43, NPM3, CPSF6, PDF, REXO4, UQCRC1, PON2, MAD2L1, SNRPD2, GPSM2, POLR3K, TP53RK, FDFT1, BCKDHB, ACOT13, NFU1, LOC107986346, ETFA, EIF3E, PCBP4, ZNF276, SCYL3, ASPM,
ZNF274, KIF15, IFRD2, ENDOG, SNRPA, FBXL2, KPNA2, CLOCK, BCAS3, BRD7, LSM6, ENOPH1, RPL10A, CBX3, ECHDC1, SCGB1D1, WDR77, CLPP, SMARCE1, R3HDM2, TMEM33, MRS2, NOL12, SLC38A6, GALNT14,
PARK7, PDZK1, FAM216A, DNTTIP2, ZBTB11, FBL, NISCH, NUDT9, AAAS, PUDP, PUS7L, TRIM44, RPA3, UFSP2, LSM2, GTF2E2, OXLD1, HNRNPDL, LDAH, UNC50, ATP5F1C, EIF4EBP1, GRPEL1, PEX12, FAN1,
SDHB, QRSL1, PIGF, AACS, NTAQ1, ALG9, NPR2, ATP5MC3, DDX10, MRPS27, SARS2, SF3A2, SLC41A3, SMARCC1, IBTK, CLCN5, RAD50, LONP2, FASTK, ACYP2, SAMM50, CYFIP2, DERA, TGFBR2, RWDD2B,
SNRPB2, ATP8A1, WDR74, KLRC4-KLRK1, NDUFS6, ITGB5, PDHB, TCTN3, ITGA10, FJX1, LRIG3, CETN3, ERCC8, MDH1, RYK, CHD9, LETMD1, REX1BD, IPCEF1, CT55, PPIP5K2, ATP5ME, VTA1, HSP90AB1, GATD3,
KLHDC4, CKS2, GGCT, UBXN8, BABAM2, HABP4, MAP2K5, ATG3, ZNF692, COQ4, TASOR, PRKCB, STAC, OSMR, ACP6, OGFOD1, CRYL1, BTBD2, UIMC1, ENO1, GART, SLC29A2, GTF2A2, TRIP13, ITPA,
COXFA4, DHCR7, NSMCE4A, RSL24D1, BOP1, NAT10, STEAP3, MRPL15, RPS25, CRADD, ENC1, YIF1A, ATXN10, CDK1, MOCS2, DECR2, MLXIPL, PMPCA, SLC25A12, UBAC1, MTDH, RBMX, RNF146, CHCHD7, DOLK,
SPTSSA, ATP5F1A, PRMT1, NOP14, PUS7, PUM3, RPL31, SPCS1, COPS7A, ETV4, CCDC91, RTRAF, HLA-DRB4, GTPBP6, MRPL42, PCDHB11, CR2, RDH14, SEPTIN9, GMDS, HEMK1, TTC28, COMMD1, TRMT61B, NEK2,
METTL3, AVL9, YAF2, NCK2, OLA1, KIFBP, CZIB, ZNF83, BOLA1, MYLIP, SF3A3, LIME1, MPHOSPH6, TMEM38B, PES1, LRRC20, XYLT2, PSMA3, ARHGAP15, PRKAG2, RPGRIP1L, NAA10, LDLRAP1, ZMYM3, RPAP1,
BCKDHA, TUFM, COX11, PEX2, G3BP1, KATNBL1, CUEDC2, DNAAF2, CGRRF1, HMG20A, NDC1, LARS1, PUM2, TRMT13, ZNF862, GFUS, NUDT3, MTHFD2L, STOML2, SUV39H1, NIP7, KIF23, ZFC3H1, MRPL33, RPL21,
C1GALT1C1, ZNF280D, SLC2A4RG, POLR3E, MDN1, RSL1D1, TMEM267, DPYD, GEMIN2, ZNF593, NUP42, UBE2E1, NUDT13, NUP93, SLCO4C1, NNT, TRIM28, UBA5, SMARCB1, SLC5A6, GPN1, DCPS, RANBP6, TMEM43, GSTK1,
SSR1, EEF2KMT, COA1, GLT8D1, CENPX, TUBGCP2, MRTO4, PCDHB16, CDC42BPB, ECHS1, UMOD, ZMAT3, PAAF1, PIP4K2B, UTP11, CCN6, CALU, DYNC2LI1, PROS1, FCER2, DHRS4, EPRS1, CCL13, CCT2, ELAVL1,
UBE2G2, MLST8, LSM12, HNRNPA2B1, ZYX, ERAP2, ZNF451, CCNF, TXNL4A, RPS29, SIRT5, TEFM, GGT5, BAG2, COA3, ZNF23, NOAZFP, CDK8, SELENOF, CEP43, TMEM120B, AP5M1, NSA2, EXD2, AGMAT,
RHOT2, ATP5MJ, CCT3, SNX19, LSM3, SEC61G, SLC25A11, VPS28, PRDX4, SPG21, SFTPC, YARS1, TRMT11, STX10, ADPRM, ATP5PD, TARBP2, SF3B3, AKAP7, ATRAID, SH3D19, SECISBP2, NETO2, NBAS, AHCY,
EXOC2, DDX46, ALG5, PADI1, ZNF322, ST3GAL6, COA4, SFTPD, TUBGCP4, DPY19L4, NDUFAF1, VARS1, IPO5, PNPLA4, MRPS22, TTLL12, CST3, PYGL, ALG6, GNB1L, SRRD, NME2, CLNS1A, KANK1, STARD8,
ZMAT5, SINHCAF, ANKRD2, SPPL2A, URI1, HNRNPAB, NKRF, PIR, XPOT, FRG1, ZBED5, ABCF2, EVI2B, BRIX1, MCM9, GZMK, SCD, FBXO17, CLN6, UQCRFS1, INTS13, RPL9, LANCL2, LOC124904395, INTS14,
FHIT, TRAPPC2, RPL7, TMEM131L, BCHE, SMARCD3, RPL27, LOC124907782, RPL3, HYAL2, STX1A, ARIH2, NUDT2, SIGMAR1, MACROD1, LYPLA1, CUTC, UTP14A, HSPBP1, PIGZ, SDHAF1, ACLY, THADA, AGK, CSGALNACT1,
GET3, SKA1, TMEM131, ASAH1, EGFR, PARP4, RPS10, ACSL3, MLH1, NDUFA3, NDUFB5, SERPIND1, MCRS1, STK32B, NIF3L1, QARS1, AGTPBP1, AMACR, NSMAF, LARS2, MPZL1, ROS1, AGPAT5, FBXO9, S100B,
LRP8, SUPT3H, TOMM22, INTS15, TIMM10B, AK1, VPS54, PAK1IP1, BMP6, ESD, CWF19L1, XPA, TTK, CIRBP, RPS27, SDHD, SEPTIN7, PAICS, LPGAT1, FTSJ1, RPS12, CDK10, DPM3, RPS4X, SNX6,
LARP4, PIBF1, COPS5, MRPL37, ADH5, VDAC3, RITA1, BZW1, UGP2, LYRM1, ERI3, MRPS34, HACD1, TOP2B, NOX5, PRKAR1B, METRN, LOXL1, KIF4A, HMGB3, DNPH1, IMP4, SLC12A1, PPID, PPP1R14B,
DNAL4, RUVBL2, EIF3M, IDE, FAM174C, MTA1, HLA-DRB3, EMC8, NUS1, DARS2, HAVCR1, TCTA, SRD5A1, ICE1, DLAT, CCT6B, TACC3, ERAL1, PTPRA, SLC25A10, CDKAL1, TMEM135, MANEA, ANXA7, GYG1,
NFIL3, DEXI, MKI67, NDP, SEPTIN10, EIF3I, BDNF, PDIA5, CPOX, SRSF8, UBE2S, DHX35, SP8, CYB561D2, ENOX1, SRP72, CGREF1, ZNF443, KDELR3, ICAM3, UTRN, SATB2, B9D1, P3H4, SEMA4C,
PTDSS1, MBIP, TBP, ERCC2, NUDT11, PRR7, MRPL18, DENR, PRPF38B, TCEAL1, APBB2, DPY19L1, TMEM106B, CMC2, POLR1D, PPP3CB, TBC1D2, ANGEL1, ECH1, PSPC1, PTTG1, UXT, CBR4, CSTPP1, ABHD10
